CB-68-HM58_0.1uM
Homo sapiens, Harmonizome dataset NIBR DRUG-seq U2OS MoA Box Gene Expression Profiles

Dose=0.1uM (Novartis)

Set type: drug perturbation
Association: gene-drug perturbation associations by differential expression of gene following drug perturbation
Measurement: gene expression by RNA-seq

Increased expression (1):
TMEM258
